Organism: Homo sapiens
Source: Harmonizome dataset CMAP Signatures of Differentially Expressed Genes for Small Molecules
Set type: small molecule perturbation
Association: gene-small molecule associations by differential expression of gene following small molecule perturbation
Measurement: gene expression by microarray

Increased expression (100):
F2RL3, MEAK7, GADD45GIP1, CLEC4E, CASP10, ARNT, REC8, ZFP64, TP53I11, WNT10B, PTPRJ, HUWE1, DNAAF11, SHOX2, ZNF235, AKT2, CLCA2, CD248, SH3GL3, MMP14, DPF3, SLC66A1, FBXW10B, BAZ2A, ING4,
NHERF2, IL11RA, OR2B6, HCFC1, RUNX1, CLTC, ZNF197, CFTR, PTPN21, PRODH2, ADAM29, SIRPB1, C10orf95, DTNB, LYZL6, CD79B, KLF13, TMEFF1, H1-3, TNFRSF11B, QTMAN, ADAM12, KCNH6, NNAT, FOXP3,
DNASE1L3, USP2, MVB12B, HTR6, SRP72, GSK3A, TSC22D2, CASP2, ASAP3, KCNJ5, TBX5, PFKFB2, TMEM63A, DYNC1LI2, MUC3B, POU4F1, MMP8, BRME1, TFAP2A, MDM2, WNT16, CD47, ZNF3, TNFRSF25, ZNF44,
LINC00652, CIDEC, MMP3, PMCHL1, SAFB, DAPK3, PIPOX, GPER1, CABP2, CYP24A1, AQP1, CADM4, TMEM209, COBLL1, ZNF518A, ZNF286A, STEAP4, MAFF, GYPB, CEL, IFNA16, CA9, TUBA3C, HAAO, ADCK2

Decreased expression (100):
- C11orf21 (chromosome 11 open reading frame 21)
- METTL25B (methyltransferase like 25B)
- CBL (Cbl proto-oncogene)
- CNGB3 (cyclic nucleotide gated channel subunit beta 3)
- CHRM3 (cholinergic receptor muscarinic 3)
- TRMT44 (tRNA methyltransferase 44 homolog)
- FLJ11710
- H2AC13 (H2A clustered histone 13)
- RNF39 (ring finger protein 39)
- OR7E47P (olfactory receptor family 7 subfamily E member 47 pseudogene)
- KCTD17 (potassium channel tetramerization domain containing 17)
- CYP26B1 (cytochrome P450 family 26 subfamily B member 1)
- CCP110 (centriolar coiled-coil protein 110)
- DDIT3 (DNA damage inducible transcript 3)
- MAGI1 (membrane associated guanylate kinase, WW and PDZ domain containing 1)
- DPY19L1P1 (DPY19L1 pseudogene 1)
- SAYSD1 (SAYSVFN motif domain containing 1)
- HMOX1 (heme oxygenase 1)
- HERC3 (HECT and RLD domain containing E3 ubiquitin protein ligase 3)
- FLT4 (fms related receptor tyrosine kinase 4)
- EMCN (endomucin)
- SPTBN2 (spectrin beta, non-erythrocytic 2)
- ADAMTS20 (ADAM metallopeptidase with thrombospondin type 1 motif 20)
- CNTN1 (contactin 1)
- AKR1B1 (aldo-keto reductase family 1 member B)
- C3 (complement C3)
- SGCE (sarcoglycan epsilon)
- GABRB2 (gamma-aminobutyric acid type A receptor subunit beta2)
- IPO8 (importin 8)
- PARP16 (poly(ADP-ribose) polymerase family member 16)
- ZIM2 (zinc finger imprinted 2)
- GNG13 (G protein subunit gamma 13)
- CILP (cartilage intermediate layer protein)
- CRELD1 (CRELD disulfide isomerase 1)
- THNSL2 (threonine synthase like 2)
- GLRA1 (glycine receptor alpha 1)
- RNF2 (ring finger protein 2)
- TPCN1 (two pore segment channel 1)
- PLEKHB1 (pleckstrin homology domain containing B1)
- AHSP (alpha hemoglobin stabilizing protein)
- ZNF665 (zinc finger protein 665)
- H2BC17 (H2B clustered histone 17)
- LYL1 (LYL1 basic helix-loop-helix family member)
- CCDC71 (coiled-coil domain containing 71)
- THRAP3 (thyroid hormone receptor associated protein 3)
- PTPRCAP (protein tyrosine phosphatase receptor type C associated protein)
- QSER1 (glutamine and serine rich 1)
- ARHGDIB (Rho GDP dissociation inhibitor beta)
- PAIP2B (poly(A) binding protein interacting protein 2B)
- TBKBP1 (TBK1 binding protein 1)
- ABCA12 (ATP binding cassette subfamily A member 12)
- SCN1B (sodium voltage-gated channel beta subunit 1)
- PPP1R9A (protein phosphatase 1 regulatory subunit 9A)
- GNG7 (G protein subunit gamma 7)
- YY2 (YY2 transcription factor)
- SLC44A1 (solute carrier family 44 member 1)
- WLS (Wnt ligand secretion mediator)
- TMLHE (trimethyllysine hydroxylase, epsilon)
- ZNF219 (zinc finger protein 219)
- FAM76A (family with sequence similarity 76 member A)
- CST6 (cystatin E/M)
- GCNT1 (glucosaminyl (N-acetyl) transferase 1)
- CFAP45 (cilia and flagella associated protein 45)
- GABRR2 (gamma-aminobutyric acid type A receptor subunit rho2)
- ELSPBP1 (epididymal sperm binding protein 1)
- OVGP1 (oviductal glycoprotein 1)
- DSCAM (DS cell adhesion molecule)
- ZNF747 (zinc finger protein 747)
- MALL (mal, T cell differentiation protein like)
- GSTCD (glutathione S-transferase C-terminal domain containing)
- SCGB2A2 (secretoglobin family 2A member 2)
- VPS9D1 (VPS9 domain containing 1)
- TBC1D17 (TBC1 domain family member 17)
- PPT2 (palmitoyl-protein thioesterase 2)
- XDH (xanthine dehydrogenase)
- H3C2 (H3 clustered histone 2)
- GFI1 (growth factor independent 1 transcriptional repressor)
- B3GNT4 (UDP-GlcNAc:betaGal beta-1,3-N-acetylglucosaminyltransferase 4)
- SMPDL3B (sphingomyelin phosphodiesterase acid like 3B)
- ZFHX2 (zinc finger homeobox 2)
- SCRN3 (secernin 3)
- POMT2 (protein O-mannosyltransferase 2)
- JPH3 (junctophilin 3)
- ELP6 (elongator acetyltransferase complex subunit 6)
- SIPA1 (signal-induced proliferation-associated 1)
- TSNAXIP1 (translin associated factor X interacting protein 1)
- ANKFY1 (ankyrin repeat and FYVE domain containing 1)
- MYF5 (myogenic factor 5)
- PLXNA3 (plexin A3)
- RNF43 (ring finger protein 43)
- GPR143 (G protein-coupled receptor 143)
- B3GNT3 (UDP-GlcNAc:betaGal beta-1,3-N-acetylglucosaminyltransferase 3)
- P2RY4 (pyrimidinergic receptor P2Y4)
- ATF7IP2 (activating transcription factor 7 interacting protein 2)
- ERCC4 (ERCC excision repair 4, endonuclease catalytic subunit)
- ZNF862 (zinc finger protein 862)
- EXOC6B (exocyst complex component 6B)
- AFDN-DT (AFDN divergent transcript)
- BMP4 (bone morphogenetic protein 4)
- GUSBP3 (GUSB pseudogene 3)

Gene list: cloxacillin-2289
